BF-49-KQ10_0.1uM
Homo sapiens, Harmonizome dataset NIBR DRUG-seq U2OS MoA Box Gene Expression Profiles

Dose=0.1uM, (2S)-1-N-[5-(2-tert-butylpyrimidin-4-yl)-4-methyl-1,3-thiazol-2-yl]pyrrolidine-1,2-dicarboxamide, Selective PI3Kalpha inhibitor targeting PIK3CA (Novartis, 71682651)

Link: https://pubchem.ncbi.nlm.nih.gov/compound/71682651
Set type: drug perturbation
Association: gene-drug perturbation associations by differential expression of gene following drug perturbation
Measurement: gene expression by RNA-seq

Increased expression (13):
BUD31, MYL12B, FBXW5, RPLP0, NONO, APRT, MS4A15, RPL18A, UBC, C19orf33, PSMD12, RPL35A, RPL37A

Decreased expression (5):
HMGN2, YBX3, JPT1, PAPSS2, YBX1
